Organism: Homo sapiens
Source: CM4AI KOLF21J CRISPRi Gene Perturbation Atlas, Harmonizome

Up-regulated genes (281):
ZNF101, SYNPO, CBLN3, PNLIPRP1, DLX3, IL7R, C3orf85, PDE4DIP, OSGIN1, TERB1, GPRC5A, SIAH3, PCDHGA1, RNASE9, GNRHR, CNDP1, PCDHB10, SERTM1, PCDHGB2, TGM7, FOXB2, PCP4L1, OR10H3, RPL10A, BTG4,
PRKACB, GSTM5, C1orf105, AP1G2, C10orf105, CDH12, PRDM7, CAMK2A, ADAD2, CNTNAP4, CEP290, APOA1, KCNJ16, SMIM38, ECEL1, TCP11L2, LYST, LHFPL3, MSI1, CLEC1A, NT5C1A, DNAAF6, CEMIP2, RIMBP2, NPNT,
PRB2, SLC22A25, GOLM1, GRAP2, COL6A5, GRB2, LRRC38, DEFB134, CNGA4, OR2A7, TMEM235, LDHC, MUSK, C7orf25, NANOS3, SAA2, TAS2R5, NLN, FAM32A, CAPS, CRIP2, ZC3H11D, SKOR2, PDK4, AMN,
DOK7, BIRC2, KNG1, CXCR6, DHH, CFAP119, EAF2, OVOL3, HSPD1, GLUD2, CYP2C19, HBA1, CCNP, DPRX, STK26, EYS, CCDC9B, LYG2, MYH4, CX3CL1, HAO2, COPZ2, CCDC87, SLC45A3, VAV1,
CDK20, STING1, TSPAN8, PCDH8, POTEF, FRS3, LPA, ABCB1, CDH17, MYL7, PPP1R3C, HLA-DOB, SLC16A14, A1CF, P2RY8, IL40, ZNF711, FCMR, LAYN, SLC6A1, RNF17, CHL1, POU4F1, PRICKLE4, ALDH3B1,
ACYP2, MAB21L1, STARD6, KLHL10, CCN5, CLEC18C, ROPN1L, ABCB11, DHX32, SPINK8, LAMB4, BTBD3, UHRF1, YIPF7, CIBAR2, LST1, LRTM2, COXFA4L2, USP6NL, OR4D1, LTB, ATP1B1, RLN1, MLANA, LOC124904542,
GATA2, GMFG, CYP3A43, MAP2K6, TRIM54, CIROZ, TSPAN1, IL18, AOC2, NTN3, SFN, P2RY13, LGALS4, FAM156A, CCDC194, LUC7L, BAIAP3, TTLL2, PQBP1, NGLY1, FBLN5, NTN5, CRIP1, REXO4, SPACDR,
SPDYC, SLC16A11, PDE6A, CDPF1, SLC4A7, CYP3A4, KCNJ8, STXBP6, CCT4, ACVR2A, C1QL2, NFE2, FAM181B, NEUROD4, CD52, DHRS2, THAP10, KCND1, OR6C4, SMIM32, LCN10, IRF8, TNFRSF14, WDR74, EPO,
KL, DEFB108B, PCDHGA4, CFB, C17orf107, DDX59, NEIL3, AMDHD1, GJD2, CC2D2B, EHBP1L1, CRTC3, KCNK1, CLCNKB, CLEC18B, RNASE6, CFAP43, WFDC6, NUTM2D, ADAMTSL5, TMIGD3, TSKS, OR52H1, DCST1, FKBP1C,
TAS2R1, ZBTB47, NTSR2, TIGD3, SLC25A34, SLC49A3, ACVRL1, TTLL13, CMA1, ST6GALNAC2, ARID5A, CYP2C18, CCDC27, CHRD, SLC46A3, SHISA6, PCDHB8, FAM3D, TTC16, NPIPA3, LRRC36, LOC114841035, PSORS1C1, COL8A2, C2CD4B,
SYNDIG1L, CES4A, EIF4E1B, FXYD3, MYD88, TRIAP1, SFTPB, VIT, WDR4, MISP3, TNFSF4, CA6, MUCL3, STS, CHST2, TTR, HPS6, IL1A, RANBP3L, ALKAL1, AMN1, KRTAP13-4, SCT, HBA2, CALHM4,
DLEC1, GABRR2, DDI1, PLA2G2A, GYPB, SDR42E1

Silenced gene: MAPRE2
